Silenced gene: JMY
Species: Homo sapiens
Database: CM4AI KOLF21J CRISPRi Gene Perturbation Atlas, Harmonizome

Up-regulated genes (250):
TEX19, FBLL1, VSTM4, KLHL10, EDN2, OAS3, CXCL2, THEMIS, COX6A2, SLC9A2, PRDM1, BSND, CCN6, BTNL8, PDE6A, MUC22, CFAP47, PRSS54, CDHR4, TF, TIMM50, CSAG1, TNFRSF14, CABCOCO1, SP110,
CEBPE, NDST4, ZNF582, ALDH5A1, NOXA1, TBX3, FZD5, MMP13, SPMIP9, OPRL1, ADIRF, TRPM8, OVCH1, CD53, EDN3, ECH1, DDC, CRB1, EPCIP, PLAAT4, TIGD3, GGT6, PRSS33, ATXN7L2, SETD3,
C1orf87, FGF16, LPO, OR2B2, F5, NUDT11, NTRK2, DDR1, ADAMTSL5, TGM6, ACOT1, GPR85, IL40, EBF4, CYP2E1, CA4, TAS2R43, APLP1, TOB2, TEKT2, TMEM255A, DCST1, GPR78, PTGS1, SCN2B,
PAQR6, BTN1A1, GCKR, ZNF24, TSPAN1, UBE2R2, PLXNB3, PCDHB10, CFP, NUTM2B, PCDHA2, OVOL3, BAIAP3, ACTL8, PCDHA8, WDR97, CHIT1, RDH16, EXOC3L4, LRRC24, SLITRK4, MRTFA, FABP4, KRT17, LYVE1,
IL1A, OR10A6, AQP4, PROC, MYBPHL, BACE2, ARL14EPL, ZBTB7C, ADRB3, TTC16, CNOT12, HSD17B13, ERVW-1, CD274, SLC22A16, SLC47A2, UPK3A, RIMBP2, COL4A3, F2RL2, LGALS9, PLA2G4E, NXPE1, OR10AG1, DUSP13B,
MEOX2, STARD8, ALPK2, S100P, MPL, CLEC4D, MAB21L2, OR2A1, NEU4, TXNRD1, CCDC158, OR52H1, TWIST1, LCN2, SCD, ERVV-2, ADH1C, LTF, MYBPC1, ZNF470, PTGS2, DCDC2B, C2CD4B, CHRNB2, TENM1,
TRIM32, CLIC2, GRIK2, CD226, LIME1, SHD, UTS2R, GBGT1, CYP2J2, OR52N4, IRAG2, DGCR6, IL11RA, RASSF6, BEND5, RABL6, MLNR, FBXO40, ANKZF1, XKRX, SLC17A6, ADCY4, TEX11, ASB17, LOC124900192,
FCER1G, DRP2, LPA, CPSF3, OR9Q1, DEFB108B, IRAK4, DDIT4, EMG1, ARID3B, TAGAP, APTX, GSTCD, PXT1, MNAT1, PLA2G2A, EIF4H, C7, SPI1, KRT86, ATOH7, GOLGA6B, GGACT, SPATA31G1, RNF222,
PADI3, DEPP1, ELK4, SAP25, MAP1LC3C, IQCM, KIF6, HLA-A, NPIPB8, MS4A12, ZNF566, NPIPA5, ACSL6, CATSPERZ, PTPRC, GPX1, SIGLEC10, ACOXL, ELAVL4, TEX48, RAMACL, OR13H1, ANGPTL8, OR2A7, LEMD3,
PCDHGB5, ZCCHC12, SMIM31, SKIC2, IL1R2, F11, GRHL2, OR56A1, DOK7, CPNE5, BAHCC1, LRTM3, CRYGN, DNAJC5G, LOC107986837, ZNF831, OTOF, STOML3, LDHC, HCRTR1, IL12A, NRROS, SBSN, FRG2C, MAD2L2
